# Genes Up-Regulated During Hematopoietic Differentiation PMID19128795

Organism: Homo sapiens
Source: Enrichr library HDSigDB Human 2021
Set type: gene signatures collected for Huntington's disease research
Resource: https://www.hdinhd.org/

Genes (988):
A4GALT, AANAT, ABCA1, ABCA13, ABCB5, ABCB6, ABHD5, ACSBG1, ACSF3, ACSL6, ACTA1, ADAMTS18, ADAMTS20, ADAMTS3, ADD2, ADGRF2P, ADGRL4, ADH7, ADRA1A, AFDN, AFF2, AGAP1, AGBL4, AGFG2, AHSP,
AIFM2, AK1, AKAP4, AKR1C1, AKR1C2, AKR1C3, AKR1C4, ALAS2, ALKBH7, ALOX12, ALOX5, AMHR2, AMIGO2, AMMECR1, ANK1, ANKRD2, ANKRD45, ANKRD53, ANO1, AP1G2, APCDD1, APCS, APOBEC3B, APOBEC3D, APOBEC3F,
APOBEC3G, APOBEC3H, AQP3, ARG1, ARHGAP6, ARHGAP8, ARHGEF37, ARHGEF4, ARL15, ARL4A, ARPP21, ASAP1, ASB17, ASIC4, ASXL3, ASZ1, ATP11B, ATP1B2, ATP1B4, ATP4B, ATP7B, AURKA, AVPI1, B3GALT5, BAAT,
BAG3, BAIAP2L2, BARX1, BCAR1, BCHE, BCL11B, BCL2L11, BCL2L15, BIK, BLVRB, BLZF1, BNC1, BNIP3L, BOD1, BOD1L2, BPI, BTG4, BTRC, C2CD2L, C2CD3, C5AR2, CA1, CA10, CA2, CA3,
CA8, CACNA2D1, CALB1, CALB2, CAMK1, CAPRIN2, CAPS2, CASP12, CAST, CAV2, CAVIN3, CBLL1, CBLL2, CBLN1, CBS, CBX7, CCDC121, CCDC50, CCDC57, CCDC68, CCDC89, CCL11, CCL13, CCL21, CCL8,
CCN1, CCNB1, CCNB2, CCND1, CCR10, CCRL2, CD163, CD24, CD274, CD28, CD3E, CD70, CD86, CDC42EP4, CDH1, CDH11, CDH23, CDH6, CDHR3, CDK15, CDKN1A, CDKN2A, CEACAM1, CEACAM5, CEACAM6,
CEACAM7, CELA2A, CELA2B, CELSR1, CEMIP2, CENPA, CENPC, CENPE, CFAP20DC, CFAP300, CFAP43, CFAP47, CFAP92, CFHR3, CFHR4, CHD7, CHN1, CHRDL2, CHRNA1, CHRNA9, CHST1, CHST2, CHST5, CHST6, CIITA,
CIMAP3, CLCN3, CLCN4, CLCNKA, CLCNKB, CLDN11, CLEC1B, CNKSR3, CNN1, CNNM2, CNRIP1, CNTN6, CNTNAP1, COL23A1, COL6A5, CORIN, CPM, CPOX, CR1, CR1L, CRABP1, CRB2, CREB3L1, CREB3L3, CREG2,
CRISP2, CRNN, CRYBA4, CRYBB1, CRYM, CSF1, CSGALNACT1, CTSB, CTSL, CTSV, CTTN, CX3CR1, CXADR, CXCR3, CYP1B1, CYP3A43, CYP3A5, CYP4F3, CYP7A1, DACH2, DCAF6, DDIT4, DDIT4L, DDN, DDX43,
DEFA5, DENND1A, DENND2A, DEPDC1, DGKB, DGKI, DHRS3, DIAPH3, DLC1, DLG2, DLGAP5, DMTN, DNAH9, DNAI4, DNAJA4, DNAJB13, DNAJC13, DNAJC6, DOC2A, DOCK9, DPF3, DRC3, DSG3, DST, DTNB,
DUSP1, DUSP21, EDDM3A, EDDM3B, EFCAB11, EFS, EGFLAM, EGFR, EGR1, EIF5A2, ELANE, ELL2, EMILIN3, EMP2, ENPP3, ENTHD1, ENTPD1, EPB41L1, EPB42, EPCAM, EPHB4, EPHX1, EPN2, EPN3, EPOR,
EPS8, EPS8L1, ERMAP, ESPN, EVA1A, EVI5, EXOC3L2, EYA3, EYA4, FABP7, FAM162B, FAM171A1, FAM178B, FAM209A, FAM209B, FAM47E, FAM47E-STBD1, FAM81B, FAM89A, FAXDC2, FBLN7, FBXO40, FBXO7, FCGR2A, FCGR2B,
FCGR2C, FCHO2, FCRL1, FCRL2, FCRLA, FDXR, FECH, FETUB, FGFR2, FGFR3, FHDC1, FHL2, FKBP1B, FKBP5, FLCN, FNDC11, FRMD8, FRMD8P1, FSIP2, FUT1, FZD4, G0S2, GAB1, GAD1, GADD45G,
GADL1, GAL, GALNT5, GALR2, GAS2L3, GAST, GATA1, GDF15, GDPD1, GFI1B, GFOD1, GKN1, GKN2, GLP2R, GMPR, GNB1L, GNGT1, GNRHR, GOLM1, GOLM2, GPER1, GPNMB, GPR155, GPR62, GRAP2,
GREB1L, GRHL1, GRIK1, GRIK3, GRIN2A, GRIN2B, GRM8, GSTM3, GSTT1, GYPA, GYPB, GYPE, GZMM, H1-2, H1-3, H1-5, H2AC12, H2AC4, H2AC8, H2BC10, H2BC11, H2BC13, H2BC21, H2BC4, H2BC5,
H2BC6, H2BC7, H2BC8, H3C13, H3C14, H3C15, H3C2, H4C1, H4C11, H4C12, H4C13, H4C14, H4C15, H4C16, H4C2, H4C3, H4C4, H4C5, H4C6, H4C8, H4C9, HAGH, HAS3, HBA1, HBA2,
HBB, HBD, HBE1, HBG1, HBG2, HBQ1, HBZ, HCRTR2, HEMGN, HES5, HES6, HEY1, HFE, HIF3A, HIPK1, HJURP, HK1, HMBS, HMCN1, HMMR, HMOX1, HOXB6, HPGD, HRK, HS3ST2,
HSD17B12, HSPA2, HTR3A, IBSP, ICAM4, ID2, ID4, IER3, IFI27, IFI27L1, IFI27L2, IFNA1, IFNA10, IFNA13, IFNA14, IFNA16, IFNA17, IFNA2, IFNA21, IFNA4, IFNA5, IFNA6, IFNA7, IFNA8, IGDCC4,
IGF2R, IGFBP4, IGFL2, IGFL3, IGFL4, IGSF3, IL13, IL1R2, IL1RN, IL2, IL23A, IL27, INF2, INKA2, IQSEC1, IRF6, IRGC, ISX, ITGA1, ITGB4, ITGBL1, ITSN1, ITSN2, IZUMO1, JAZF1,
JUP, KAT2B, KAZALD1, KAZN, KCNH2, KCNK1, KCNK6, KCTD7, KEL, KHDC3L, KHK, KIAA0825, KIF26A, KIF26B, KIF2B, KIF5A, KIT, KITLG, KLF1, KLF3, KLHDC8A, KLHDC8B, KLHL1, KLHL27, KREMEN1,
KRT17, KRT19, KRT2, KRT222, KRT75, KRT82, KRT9, KRTAP10-1, KRTAP10-10, KRTAP10-11, KRTAP10-12, KRTAP10-2, KRTAP10-3, KRTAP10-4, KRTAP10-5, KRTAP10-6, KRTAP10-8, KRTAP10-9, KRTAP2-1, KRTAP2-2, KRTAP2-3, KRTAP2-4, KRTAP9-2, KRTAP9-3, KRTAP9-4,
KRTAP9-6, KRTAP9-7, KRTAP9-8, KRTAP9-9, L1CAM, LAMA5, LAMB3, LARGE2, LAT, LBH, LCA5, LCE1B, LCE1C, LCE1E, LCN2, LCOR, LDB1, LDLRAD3, LEF1, LEP, LEPR, LEPROT, LGALS3, LGALS7, LGALS7B,
LGR5, LHX2, LIF, LIX1, LMNA, LMOD3, LPAR5, LRIG3, LRP1, LRP10, LRP11, LRRC2, LRRC75A, LRRTM1, LTF, LXN, LYVE1, MAEL, MAFB, MAP4, MARVELD2, MAST4, MBNL2, MBOAT2, MEIOB,
MGARP, MGAT3, MICAL2, MICALL2, MIMS2, MINDY3, MINPP1, MIOX, MITF, MMP3, MOB3B, MORC1, MOSPD3, MOV10L1, MPP1, MRAP2, MRGPRX2, MRGPRX3, MT1X, MT2A, MTMR7, MTSS1, MTUS2, MVB12B, MXI1,
MYBPC1, MYF5, MYH10, MYL4, MYO10, MYO1D, MYO3A, MYT1L, NANOS2, NCKAP1, NCS1, NDFIP1, NDFIP2, NDST3, NDUFA10, NEDD4L, NEIL1, NEO1, NFIA, NFIB, NHLH2, NHLRC4, NIBAN2, NID1, NID2,
NLGN4X, NLGN4Y, NLRP9, NMU, NOS3, NPB, NPC1L1, NPL, NR1H4, NR4A2, NRCAM, NTN1, NTNG1, NTRK1, NTS, NUB1, NUDT16L2P, NUMBL, NUP62CL, NUPR1, OPRM1, OR6A2, OR6B1, OSBP2, OSBPL6,
OTUD7A, P2RX2, PALM2AKAP2, PAPPA2, PAQR9, PBK, PC, PCDH7, PCDHAC1, PCDHB14, PCED1B, PCK1, PCSK9, PDE4A, PDE4C, PDLIM2, PDYN, PDZK1, PDZK1IP1, PDZK1P1, PEBP4, PER1, PF4, PF4V1, PGF,
PGLYRP3, PHKG1, PHOSPHO1, PI4K2A, PIF1, PKD2L1, PKDCC, PKHD1L1, PKLR, PLAC1, PLEC, PLEK2, PLEKHH3, PLIN2, PLK1, PLPP4, PLPP6, PLXNB3, PMP22, PNMT, PON1, PON3, POU1F1, POU4F1, PP2D1,
PPBP, PPM1E, PPOX, PPP1R1B, PPP2R5B, PPP2R5C, PRDM13, PRG2, PRG3, PRKAB1, PRKAR2B, PROS1, PRR19, PRTN3, PSG1, PSG3, PSG4, PSG6, PSG7, PSG8, PSG9, PTGER3, PTGIS, PTK2, PTPRK,
PTPRR, PTPRU, PURG, R3HDML, RAB6B, RABGAP1L, RABGEF1, RAI2, RAP1GAP, RAPH1, RARRES1, RBM33, RBM47, RBMXL2, RBPMS2, RDH10, REEP5, RELN, REM2, REPS2, RFESD, RGCC, RGL3, RGR, RGS16,
RGS20, RGS4, RGS7, RHAG, RHCE, RHD, RICTOR, RIMS3, RIPOR1, RIPOR3, RMDN2, RNASE1, RNF128, RNF182, ROS1, RRAD, RTBDN, RTN1, RTP1, RYR3, S100A10, S100A2, S100A3, S100A6, S100A7,
S100A7A, S100A7P3, S100A8, S100A9, SACK1A, SACK1D, SACK1F, SAMD12, SAMD4A, SAXO5, SCG2, SCGB1C1, SCGB1C2, SCIN, SCN5A, SDC3, SDHD, SEC14L2, SEC14L4, SELENBP1, SEMA4B, SEMA6D, SEPTIN10, SERP2, SERPINB13,
SERPINE1, SFMBT1, SGK1, SGPP1, SH2D4B, SH3RF2, SH3TC2, SHISA4, SHISA7, SIRPB1, SIRPG, SLC10A4, SLC11A2, SLC14A1, SLC18A1, SLC18B1, SLC22A23, SLC25A21, SLC25A37, SLC26A3, SLC2A1, SLC2A13, SLC30A10, SLC35D3, SLC35F6,
SLC38A11, SLC39A12, SLC39A2, SLC44A2, SLC44A4, SLC44A5, SLC4A1, SLC6A14, SLC6A19, SLC6A6, SLC6A8, SLC6A9, SLCO1A2, SLCO2B1, SLITRK3, SMIM5, SMOC2, SMPX, SMR3A, SMR3B, SNX21, SNX24, SNX5, SNX8, SNX9,
SORBS1, SOWAHC, SOX6, SPACA7, SPARCL1, SPATA31E1, SPIB, SPINK5, SPO11, SPPL2C, SPRR3, SPTA1, SPTB, SREBF1, SST, SSX1, SSX2, SSX2B, SSX2IP, SSX3, SSX4, SSX4B, SSX5, SSX6P, SSX7,
SSX8P, SSX9P, ST6GALNAC1, ST8SIA1, STEAP3, STKLD1, STRIP2, SUSD4, SYCE1, SYCP1, SYCP2L, SYNGR4, SYT7, TAC3, TACC2, TAS1R2, TAT, TBX3, TCF25, TCF7, TCP10L, TEAD1, TECRL, TET3, TEX12,
TFPI, TFR2, TGFB2, TGM2, THBS1, THEMIS2, TIGD3, TIMP1, TIMP3, TLCD4, TLE1, TLX1, TLX3, TMBIM1, TMC5, TMCC2, TMEFF2, TMEM47, TMOD1, TMT1A, TNFRSF19, TNFSF11, TNFSF9, TNXA, TNXB,
TP53INP1, TPM1, TPSAB1, TPSB2, TPSG1, TPST2, TRAK2, TRBV19, TRIB2, TRIM10, TRIM15, TRIM17, TRIM29, TRIM63, TRIO, TRPC4, TRPM3, TRPV5, TSBP1, TSC22D3, TSPO2, TST, TTLL2, TUBAL3, TUBB1,
TUBB2A, TUBG2, UBAC1, UBASH3A, UBXN10, UBXN6, UGCG, UGT2B10, UGT2B11, UGT2B15, UGT2B17, UGT2B28, UGT2B4, UGT2B7, UNC45B, USP32, USP6, UTS2B, VAT1L, VRK3, VWA1, VWA5A, WFIKKN1, WIPI1, WNK1,
WSCD2, XK, YPEL4, ZAR1, ZBTB32, ZFPM2, ZIC1, ZIC4, ZNF341, ZNF407, ZNF423, ZNF446, ZNF831

Study: PMID:19128795
